CPC014 HA1E 6H-BRD-K63923597-10.0
Homo sapiens, Enrichr library LINCS L1000 Chem Pert

Set type: genes differentially expressed after treatment with a drug or compound
Resource: https://clue.io/

Up-regulated or higher (59):
DIMT1 F7 CDK19 KBTBD2 COPZ2 NOX4 DEFB1 NOP16 BEX4 TRIB3 CDH2 CGREF1 MICALL1 ATP6V0E1 TMCO1 DNTTIP2 STX1A BID ANK1 CASKIN2 FAM193B ABCC6 NPHP4 HUNK ASAP2
ARHGEF3 OLFML2B GABBR2 CCHCR1 KCND2 COX7C AKR7A3 ASAH1 CASP2 ADRA2B LDHC CCND2 GNPAT AAK1 EIF2B3 ATP6V1D CD4 CHML CSF2RA NMT1 ELK4 TMEM109 CCNC MIF ADM
HUS1 EIF4B BARX1 HLF CPA2 ASMT ADRA2A ADAMTS8 ANO10

Down-regulated or lower (34):
- MAPKBP1 (mitogen-activated protein kinase binding protein 1)
- P2RY13 (purinergic receptor P2Y13)
- ACO2 (aconitase 2)
- CACYBP (calcyclin binding protein)
- ATP2A3 (ATPase sarcoplasmic/endoplasmic reticulum Ca2+ transporting 3)
- PGM5 (phosphoglucomutase 5)
- CA3 (carbonic anhydrase 3)
- MOK (MOK protein kinase)
- ATP8B2 (ATPase phospholipid transporting 8B2)
- OR10J1 (olfactory receptor family 10 subfamily J member 1)
- TMEM106C (transmembrane protein 106C)
- HNRNPA3 (heterogeneous nuclear ribonucleoprotein A3)
- CRB1 (crumbs cell polarity complex component 1)
- BCAT2 (branched chain amino acid transaminase 2)
- CTRB2 (chymotrypsinogen B2)
- KDELR2 (KDEL endoplasmic reticulum protein retention receptor 2)
- KLHDC8A (kelch domain containing 8A)
- ATP9A (ATPase phospholipid transporting 9A)
- IER3IP1 (immediate early response 3 interacting protein 1)
- RRP1B (ribosomal RNA processing 1B)
- ALDH3B1 (aldehyde dehydrogenase 3 family member B1)
- RASGRF1 (Ras protein specific guanine nucleotide releasing factor 1)
- AHCYL2 (adenosylhomocysteinase like 2)
- LARP1 (La ribonucleoprotein 1, translational regulator)
- CALM1 (calmodulin 1)
- CHST2 (carbohydrate sulfotransferase 2)
- GBE1 (1,4-alpha-glucan branching enzyme 1)
- KNG1 (kininogen 1)
- RASA1 (RAS p21 protein activator 1)
- ATP6V0A1 (ATPase H+ transporting V0 subunit a1)
- ABHD2 (abhydrolase domain containing 2, acylglycerol lipase)
- BAZ1B (bromodomain adjacent to zinc finger domain 1B)
- NRF1 (nuclear respiratory factor 1)
- ATF4 (activating transcription factor 4)
